Organism: Homo sapiens
Source: Harmonizome dataset Carcinogenome Chemical Perturbation Carcinogenicity Signatures
Set type: small molecule perturbation
Association: gene-small molecule perturbation associations by differential expression of gene following small molecule perturbation
Measurement: gene expression by L1000 assay

Increased expression (26):
ABCC5 CYCS CHN1 ADGRE5 C2CD2 P4HTM ATP11B NUDT9 ADRB2 WDTC1 MYLK ABHD6 BTK LOC122526780 INPP4B DNMT3A ANO1 E2F2 SNAP25 IDE NOSIP GATA3 NEO1 PIGB PTK2
IL1B

Decreased expression (20):
LDHD, CDKN1B, FBXL12, CASP7, PLK1, VAT1, MTA1, SNX11, WASHC4, TRIB3, IARS2, CNDP2, C2CD5, CD320, RNF167, MAPK13, EIF5, SSBP2, EGF, BCKDK

Set: CRCGN012_HEPG2_24H:P17
erythrosine 2.5 um perturbation at 24 h in HEPG2 (Carcinogenome)
